Gene list: Vandetanib_NCI-H2030
Species: Homo sapiens
Database: Harmonizome dataset Tahoe Therapeutics Tahoe 100M Perturbation Atlas
Description: Vandetanib perturbation in NCI-H2030 cell line (Tahoe Therapeutics)
Set type: drug perturbation
Association: gene-drug perturbation associations by differential expression of gene following drug perturbation
Measurement: gene expression by RNA-seq

Increased expression (100):
- PPP3CA (protein phosphatase 3 catalytic subunit alpha)
- ERO1A (endoplasmic reticulum oxidoreductase 1 alpha)
- HSP90AB1 (heat shock protein 90 alpha family class B member 1)
- HSP90B1 (heat shock protein 90 beta family member 1)
- TPM3 (tropomyosin 3)
- NPM1 (nucleophosmin 1)
- CRIM1 (cysteine rich transmembrane BMP regulator 1)
- RPS4Y1 (ribosomal protein S4 Y-linked 1)
- WDR43 (WD repeat domain 43)
- ERRFI1 (ERBB receptor feedback inhibitor 1)
- PABPC1 (poly(A) binding protein cytoplasmic 1)
- ZFAND3 (zinc finger AN1-type containing 3)
- ERBIN (erbb2 interacting protein)
- HSPA5 (heat shock protein family A (Hsp70) member 5)
- DENND4A (DENN domain containing 4A)
- PLOD2 (procollagen-lysine,2-oxoglutarate 5-dioxygenase 2)
- MKLN1 (muskelin 1)
- AP2B1 (adaptor related protein complex 2 subunit beta 1)
- GPRC5A (G protein-coupled receptor class C group 5 member A)
- HSP90AA1 (heat shock protein 90 alpha family class A member 1)
- COPA (coat protein complex I subunit alpha)
- TRA2A (transformer 2 alpha homolog)
- UBR5 (ubiquitin protein ligase E3 component n-recognin 5)
- ZNF207 (zinc finger protein 207)
- SLC2A3 (solute carrier family 2 member 3)
- GLG1 (golgi glycoprotein 1)
- ELL2 (elongation factor for RNA polymerase II 2)
- PDIA6 (protein disulfide isomerase family A member 6)
- SRGAP1 (SLIT-ROBO Rho GTPase activating protein 1)
- HSPA9 (heat shock protein family A (Hsp70) member 9)
- ADAM17 (ADAM metallopeptidase domain 17)
- STAT3 (signal transducer and activator of transcription 3)
- P4HB (prolyl 4-hydroxylase subunit beta)
- PUM1 (pumilio RNA binding family member 1)
- DNAJC5 (DnaJ heat shock protein family (Hsp40) member C5)
- SEC31A (SEC31 homolog A, COPII component)
- PPP2R2A (protein phosphatase 2 regulatory subunit Balpha)
- ARIH1 (ariadne RBR E3 ubiquitin protein ligase 1)
- TRIO (trio Rho guanine nucleotide exchange factor)
- YWHAE (tyrosine 3-monooxygenase/tryptophan 5-monooxygenase activation protein epsilon)
- RBM25 (RNA binding motif protein 25)
- XRCC5 (X-ray repair cross complementing 5)
- FGB (fibrinogen beta chain)
- PTMA (prothymosin alpha)
- KHDC4 (KH domain containing 4, pre-mRNA splicing factor)
- VMP1 (vacuole membrane protein 1)
- APP (amyloid beta precursor protein)
- HNRNPC (heterogeneous nuclear ribonucleoprotein C)
- RBM39 (RNA binding motif protein 39)
- YWHAZ (tyrosine 3-monooxygenase/tryptophan 5-monooxygenase activation protein zeta)
- HNRNPU (heterogeneous nuclear ribonucleoprotein U)
- SRP54 (signal recognition particle 54)
- CALR (calreticulin)
- PSMD14 (proteasome 26S subunit, non-ATPase 14)
- YME1L1 (YME1 like 1 ATPase)
- USP3 (ubiquitin specific peptidase 3)
- PICALM (phosphatidylinositol binding clathrin assembly protein)
- UBA6 (ubiquitin like modifier activating enzyme 6)
- PCBP2 (poly(rC) binding protein 2)
- EIF3E (eukaryotic translation initiation factor 3 subunit E)
- SPAG9 (sperm associated antigen 9)
- FMNL2 (formin like 2)
- HNRNPA3 (heterogeneous nuclear ribonucleoprotein A3)
- HNRNPA1 (heterogeneous nuclear ribonucleoprotein A1)
- BHLHE40 (basic helix-loop-helix family member e40)
- KDM3A (lysine demethylase 3A)
- CTNNB1 (catenin beta 1)
- MATR3 (matrin 3)
- OSBPL9 (oxysterol binding protein like 9)
- EIF3H (eukaryotic translation initiation factor 3 subunit H)
- NOP58 (NOP58 ribonucleoprotein)
- BNIP3L (BCL2 interacting protein 3 like)
- PARD3 (par-3 family cell polarity regulator)
- RAB1A (RAB1A, member RAS oncogene family)
- TMED10 (transmembrane p24 trafficking protein 10)
- APLP2 (amyloid beta precursor like protein 2)
- PTK2 (protein tyrosine kinase 2)
- ZNF292 (zinc finger protein 292)
- FUBP1 (far upstream element binding protein 1)
- VEZT (vezatin, adherens junctions transmembrane protein)
- YBX3 (Y-box binding protein 3)
- PLS3 (plastin 3)
- CANX (calnexin)
- ITGB1 (integrin subunit beta 1)
- GOLT1B (golgi transport 1B)
- CALU (calumenin)
- AP1G1 (adaptor related protein complex 1 subunit gamma 1)
- PUM2 (pumilio RNA binding family member 2)
- RBM8A (RNA binding motif protein 8A)
- SIK3 (SIK family kinase 3)
- ETS1 (ETS proto-oncogene 1, transcription factor)
- MARCHF6 (membrane associated ring-CH-type finger 6)
- RERE (arginine-glutamic acid dipeptide repeats)
- JAK1 (Janus kinase 1)
- SF3B1 (splicing factor 3b subunit 1)
- BIRC3 (baculoviral IAP repeat containing 3)
- RBPJ (recombination signal binding protein for immunoglobulin kappa J region)
- KMT2E (lysine methyltransferase 2E (inactive))
- YTHDC1 (YTH N6-methyladenosine RNA binding protein C1)
- DSCAM (DS cell adhesion molecule)

Decreased expression (100):
GRAMD1B, PDE4D, GAPDH, FTL, MT2A, TMSB10, ROBO2, PM20D1, RPLP1, RPL19, PITPNC1, THSD4, RPL23, KYNU, OSMR, FTH1, RPL12, IER3, RPL35A, RPS29, RPS19, RPL31, RPS6, RPL11, NNMT,
SPIDR, RPS20, NHSL1, ATP5F1E, TPT1, ACTG1, RPS8, RPS21, EFNA5, RPL34, RPS23, RPL36, LGALS1, LMNA, TXNRD1, PDE8A, GBE1, ROMO1, GNAS, RPS15, RPS16, TBC1D8, HMGA1, ANKRD12, MAP3K20,
UQCRB, EXOC6B, PARD3B, RPL17-C18orf32, RPL32, RPL26, WWOX, PTPRM, VPS13B, RPS27, COX4I1, RPS5, DST, AGO2, PFN1, RPL27, TTC28, MAP1LC3B, PRKD1, HMGB1, RPL36AL, BICC1, RPS11, DEK, NQO1,
ABCC2, NFE2L2, RPS14, S100A11, RPS27A, HEBP2, ZNF638, RPL28, NME2, TFPI2, MGST1, COL4A5, RSPO3, NPC1, PRDX1, JAZF1, KANSL1L, FHIT, TMEM131, CEP112, NEMF, RASSF8, RPLP0, RPL9, S100A10
